Gene set: BRD-K04887706_AKT-inhibitor-1-2_SKBR3_24_h_10_um
Species: Homo sapiens
Database: Harmonizome dataset LINCS L1000 CMAP Signatures of Differentially Expressed Genes for Small Molecules
Set type: small molecule perturbation
Association: gene-small molecule associations by differential expression of gene following small molecule perturbation
Measurement: gene expression by L1000 assay

Increased expression (81):
GPR37 HSD11B1 MSMO1 LCN2 ITGB5 ERLIN2 CAV1 CEBPD GJA1 MAN1A1 CYP51A1 HAL CFD HMGCS1 CD9 ETV5 NDRG1 RBP4 MAN2A1 SLC2A10 TXNIP PTGER4 BNIP3L ADM WIPI1
ALDH1A3 TUBA1A SWAP70 MYO1D TIMP1 FST DUSP4 SST SQLE CTSL BACE2 KRT23 HSPA2 AOX1 CCNG2 1060P11.3 CDKN1C GLRX CST3 CAMK2N1 ARHGAP29 MVP SERPINE2 PTGIS FAS
CD36 VIM TRIM22 MLPH REG1A IQGAP1 HBP1 IFITM1 ADAM9 PAPSS2 RAP1GAP QPCT PRAME FDFT1 CTDSP2 PNMA2 MYO6 ALDOC DDIT4 PAPSS1 KDM3A S100P SCD PLIN2 ANXA1
YBX3 SMAD3 GBE1 INSIG1 MDFIC SERPINE1

Decreased expression (39):
PARP2, LAPTM4B, HLA-DPB1, EZH2, JPT1, CDKN2C, RFC2, CCNA2, CDC20, CDCA3, PLK1, MAGEA6, CDK1, PSPH, MKI67, CDC25A, EPCAM, BBOX1, AK1, GINS2, PRC1, HOXC10, HLA-DQB1, TPX2, SPP1,
PTTG1, KIF20A, PHLDA1, BIRC5, CKS1B, MAGEA3, CDC6, HLA-DQA1, MNS1, MYCBP, TNIK, CMC2, TMX2, RALB
